Organism: Homo sapiens
Source: Enrichr library Sciplex Drug Perturbation Signatures 2025
Set type: genes differentially expressed after treatment with a drug or compound
Resource: https://jaspar.elixir.no/

Up-regulated or higher (499):
ABAT, ABCA12, ABCC3, ABHD2, ABRAXAS2, ACAP2, ACER3, ACOX1, ACTN1, ADGRG6, ADGRV1, ADIPOR2, AFF4, AK1, AKAP13, ANKFY1, AP1S3, APPBP2, ARB2A, ARF1, ARFGEF2, ARHGAP44, ARID3A, ARID4A, ARIH1,
ARL15, ARPC2, ARSD, ARTN, ASAP1, ASCC3, ASH1L, ASTN2, ASXL2, ATOSA, ATP11B, ATP11C, ATP5F1E, ATP6V1A, ATP9A, ATRX, ATXN7, B4GALT1, BAZ1A, BAZ2A, BCAS1, BIRC6, BMP7, BMPR2, BPTF,
BRI3BP, BRIP1, BRWD1, BSG, CAB39, CACUL1, CADPS2, CALCR, CALM1, CALR, CALU, CAMK1D, CAMK2G, CAPN8, CAPZB, CASK, CBX5, CCAR1, CCDC171, CCNG1, CCNL2, CCSER1, CD63, CDC42BPA, CDC42BPB,
CDPF1, CEMIP2, CENPP, CEP128, CEP350, CHD4, CHD8, CHD9, CHPF, CKAP4, CLIP1, CLSPN, CLTB, CLTC, CLU, COBLL1, CPEB4, CPLANE1, CPNE3, CROT, CSDE1, CSE1L, CST3, CTNNA1, CTNND2,
CTSB, CYBA, CYP24A1, CYRIB, DAAM1, DCAF10, DCAF5, DDB2, DENND1A, DEPDC5, DERL1, DFFA, DHX15, DHX29, DHX32, DIAPH3, DIP2A, DIP2B, DLG1, DMTF1, DMWD, DNAJC22, DNAJC3, DNASE1, DNASE2,
DNM2, DNMT3A, DOCK4, DRAM1, DSPP, DSTYK, DYNC1H1, EIF4G3, ELK4, ELL2, EPHB4, EPS8L2, ERBB4, ERC2, ESYT2, ETFA, FAF2, FAM168A, FBXL17, FBXO11, FBXO22, FGF12, FLNA, FMN1, FN1,
FNBP1, FNDC3B, FOSL1, FRMD5, FXYD3, GALNT10, GALNT6, GAN, GAPDH, GAPVD1, GAREM1, GATAD1, GATAD2A, GDF15, GDNF, GGA3, GLG1, GNAS, GNPDA1, GOLGA2, GOLGB1, GPR137C, GRINA, GTF2I, GYS1,
H3-3B, HACD3, HDLBP, HECTD1, HELZ, HERC4, HIF1A, HIPK2, HLA-E, HOMER1, HS3ST5, HS6ST3, HSP90AA1, HSPB1, HYOU1, IDH2, IFI27, IKBIP, INPP4B, INTS6L, IQANK1, IRAK1, IREB2, ITFG1, ITGA2,
ITGAV, ITGB1, ITGB4, ITPRID2, JAK1, KANK2, KAZN, KDM2A, KDM5B, KIAA1217, KIF3B, KIF5B, KRT80, KRT81, KSR1, KTN1, KYNU, LAMC1, LCOR, LGALS3, LGALS3BP, LHFPL2, LMBR1, LMNA, LNPEP,
LRP10, LTBP1, MAN1A2, MAP1B, MAP3K5, MAP4K3, MAPKAP1, MARK2, MARK3, MAST2, MBD5, MBTPS1, MDGA2, MDH2, MDM2, MED13, METAP2, MFGE8, MGLL, MICU2, MLXIP, MORF4L2, MRC2, MRI1, MROH1,
MRPL13, MRTFA, MTDH, MUC5AC, MUSK, MXD4, MYBL2, MYCBP2, MYO10, MYO1E, N4BP2L2, N4BP3, NBEAL1, NCOA1, NCOA3, NDUFAF6, NEBL, NECAB1, NEDD4, NFAT5, NFE2L1, NIBAN2, NINJ1, NOTCH2, NPEPPS,
NRP1, NSMCE2, NT5C2, OAZ1, OLA1, ORAI2, OSBPL8, OSBPL9, PABPC1, PACS1, PAPOLA, PATJ, PAWR, PCNX2, PCSK6, PCYT1A, PDE8A, PDIA6, PDXK, PEAK1, PFKP, PGPEP1, PHACTR2, PHAX, PHLDA2,
PHLDA3, PHTF1, PKM, PLCB4, PLEKHA6, PMEPA1, PNKD, PODXL, POLH, POLK, POLR3C, POTEF, PPIB, PPL, PPM1D, PPM1E, PPP1R13L, PPP2R2C, PREX1, PRICKLE2, PRKAR1A, PRKCA, PRKCH, PRKD1, PRRC2C,
PSD3, PSEN1, PSMA4, PSMD6, PSME4, PTBP3, PTPN12, PTPN13, PTPRK, PTTG1IP, PXDN, QPRT, RAB11FIP3, RAB22A, RAB6A, RABGAP1, RALGAPA1, RALGAPB, RBMS1, RBPJ, RBPMS, RDX, RERE, REV3L, RHOD,
RHPN2, RMND5B, RNF19A, RPL29, RPLP1, RPN2, RPS17, RPS19, RPS27L, RPS29, RPS6KB1, RPS7, RPS8, RPS9, RRM1, RRM2B, RRP36, RSF1, RTN4, S100A10, S100A11, S100A14, SCAF1, SCAPER, SCRIB,
SCRN1, SDC1, SDC4, SEC23A, SEC31A, SECISBP2L, SEMA3B, SEPTIN9, SERINC1, SERINC3, SERINC5, SESN1, SETD3, SEZ6L2, SF3B3, SFMBT2, SFXN5, SGMS1, SH3D19, SHC4, SKIL, SLC25A5, SLC43A2, SLC4A7, SLC7A2,
SLC9A1, SLF2, SMAD3, SMAP1, SMIM14, SMURF1, SNX6, SPATS2L, SPECC1, SPIRE1, SPPL2A, SPRED2, SPTAN1, SRPK2, SRRM2, STAU1, STOM, STRN3, STX12, STX16, SUCO, SULT2B1, SUMO2, SUSD6, SYCP2,
SYNE2, SYT10, SYT12, SYTL2, TACSTD2, TANC1, TANC2, TBC1D31, TBC1D8, TFF1, THRB, TM7SF2, TM7SF3, TMEM131, TMEM132A, TMEM165, TMEM192, TMX4, TNFAIP8, TNFRSF12A, TNIK, TNKS, TNPO2, TOB2, TOGARAM1,
TOM1L2, TOP1, TPD52, TPI1, TRAM1, TRAPPC10, TRIO, TRIP12, TTC19, TTC3, TUBA1B, TUBB6, TYK2, UBAP1, UBE2H, UBE2Z, UBL4A, UBQLN1, UBR1, UBR3, UBR5, UBXN4, UEVLD, UNC13B, USP15,
USP32, USP8, UVRAG, VEZT, VMP1, VOPP1, VPS13C, VPS45, VPS8, WAC, WDR26, WDR81, WNK1, WSB1, XIAP, XPC, XPR1, ZFC3H1, ZHX3, ZMYND8, ZNF217, ZNF609, ZNF791, ZSWIM6

Down-regulated or lower (499):
ARL6IP1, DLC1, EIPR1, H1-0, EVL, FOXN3, ITPK1, COA7, PLXNA4, TRA2A, POGZ, MYH9, SLC39A6, UBE2K, TMED10, SREBF1, ADAMTS19, FOXO3, PTPRG, TCF7L1, TESK2, TASP1, NOL11, ELP2, ANAPC5,
LYPD6, TOP2A, WDR1, STX8, USP25, HNRNPF, ANP32A, EEIG1, METTL16, CKAP5, NRG3, MPP7, TCF3, CHLSN, EIF4G1, MYB, SAPCD2, ERBB3, RAD18, LIN52, CMIP, CUX1, RPL11, RXRA, RPL38,
PPM1H, HECW2, NMD3, ZNF292, WEE1, CDC42EP4, SSR1, H4C3, PPP2R5C, ZBTB20, MEIS1, MAML3, NPAS3, SEMA3C, ATP6V0D1, DPY19L4, RTN4RL1, AOPEP, INSIG1, NRBP1, GPHN, PCNT, PRPF8, MAP4K5, TENM3,
RAB1B, LHPP, USP54, ARHGDIA, NPM1, ELAPOR1, PLK1, TMEM161B, RPL39, HUWE1, ZSWIM5, NHERF1, ARHGAP10, KAT6B, UBE3C, NASP, MAST4, TBL1XR1, MAP3K1, OVOL2, LRP1B, UBE2D2, MARCKS, DNMBP, ZFP64,
MBTD1, ATXN3, YWHAE, HS3ST3A1, CNKSR3, GON4L, SLC9A2, FREM2, FRAS1, DCAF1, HSPD1, AURKA, DCDC2, KIAA1958, THADA, SMARCC1, FHIP1A, ATRNL1, STK39, EEF2, PPP3CA, HNRNPA3, SHLD2, EIF3I, TBC1D9,
H2AC6, NAA15, BAZ2B, CCND1, TADA3, ENO1, HMGCR, HIP1, METRN, TET2, TPD52L1, SLC1A5, PRKDC, EPS15L1, PRPF40B, ADAM10, GREB1, DPH6, ZIC1, AGAP1, MPHOSPH9, BZW2, MYO16, MGP, HMCN1,
PARD6B, KIF14, OSBPL10, MPP2, LLGL2, TGOLN2, SOX4, AFAP1, NLN, ESRP1, UBE2E3, FOXK2, SGCG, LARGE1, TPBG, SFPQ, THSD4, PRLR, CLDN3, GRHL2, NCAPD2, ALCAM, DCAF7, CEP192, KMT2C,
AGR3, NUBPL, STC2, DNAJB6, TBC1D5, PITPNC1, RPL37, ALDH6A1, SLC38A1, IGFBP4, SYNCRIP, ESR1, ST8SIA6, APRT, KDM7A, BCAS3, TMEM178B, NAALADL2, ATP5F1B, MKI67, HSPA8, PBRM1, VTI1A, SMARCA4, PGCKA1,
SKA2, CLIC4, CGN, FMR1, DLG5, BCL2, PRKG1, DAND5, SPTLC2, RPL32, ZNRF3, HNRNPUL1, PRR11, RPS13, JARID2, SULF1, CCDC57, TMTC2, EIF4A1, BLTP3A, TBCA, SMYD3, AKAP1, GPC6, PAFAH1B1,
PLK2, NUP210L, RANBP9, FKBP4, PTRH2, RASSF8, RBMX, RABGAP1L, PARD3B, ARL6IP6, KNTC1, RNF216, XBP1, MORF4L1, SH3BP5, NR2C2, DNPEP, H1-10, LSG1, SLC24A3, SUPT5H, HEATR1, RGS3, EZR, SLC6A14,
TOMM7, CD164, PIK3CB, APOLD1, TLN2, TSG101, SET, KIAA1328, CCDC170, STT3B, BMS1, FBXO21, CDKAL1, PCBD2, HEATR5B, CDC16, SVIL, GREB1L, PTPRA, NUCKS1, EIF3B, LAPTM4A, ZNRF1, CYP1B1, DTNB,
YWHAZ, PCDH7, ZFP36L2, VCL, FBL, CMSS1, PPM1L, SIPA1L1, ZCCHC14, EMP2, SDK1, PUM1, RPRD1A, PPP1R21, TPM4, EIF3A, PIK3R1, ATG7, GULP1, PCNX4, PNKP, TMBIM6, ATXN7L1, SLC2A10, SRFBP1,
ELF2, NRIP1, STARD13, CLSTN2, EPHA4, ARHGAP24, JAK2, SFXN2, KSR2, PUM2, PUDP, RERG, ARID1A, GABPB1, RNF38, RAD9A, PIK3C2B, QRICH1, CA12, CUL3, RNASE12, RBL1, CCDC47, RABEP1, KRTAP11-1,
MYBL1, KMT5B, AK8, NLK, SMC3, LDLRAD4, ACACA, SEC11A, PHF14, TPX2, KIAA0586, NDC1, TGFB2, MED13L, CTNNA3, GDI2, GUSB, MYO1B, EIF4G2, MSH3, ZRANB3, MPV17, SCAI, HNRNPD, IRS1,
ARID1B, FANCC, RTN3, RPLP2, VPS13B, TUG1, WWP2, DHDDS, RNASE3, SLC19A2, PTMA, RHOBTB3, CHD6, ST8SIA4, PPP2R5E, KRT18, TPM1, KRT19, ATL2, LYPD6B, TUFM, DRAP1, GFRA1, BICRAL, STRBP,
NCBP1, PRC1, EXOC4, RAI1, PRPF3, HNRNPU, ESYT1, NDUFS5, SMARCA2, HECTD4, SENP6, APBB2, FBXO34, PFN1, MLPH, CD24, RPRD2, ITPR2, SLC25A25, COA1, DGCR2, HAX1, TMPO, PARD3, RMND1,
ACSL3, RPL28, ADCY1, RPL7, TRPS1, SCD, SLC38A12, KRT8, CUTA, CCDC148, XYLT1, LCLAT1, TRAP1, PUS7, TMEM164, VPS41, TNRC6B, LRBA, TNRC18, NFIB, FBXL18, DSCAM, CA2, ABHD17B, LDLR,
EPHA6, PRAG1, EIF1AX, NUP88, TULP4, AIG1, SUCLG2, BCLAF1, PTBP2, POLA1, SQLE, ARL3, CELSR2, TAF4, RPL8, FAF1, UGDH, NCKAP5, AGAP3, FZR1, TRIM24, NHSL1, ADCY9, FA2H, BCAS4,
KIF23, SPNS1, SCUBE2, TCF20, STC1, NAA25, WWP1, CD9, TCF7L2, PRKCE, NR2F2, MIS18BP1, ACTG1, ASPM, CCT6A, R3HDM2, PBX1, FAM174B, NUP35, KARS1, EIF4A3, SHANK2, BAMBI, TRERF1, TMEM64,
WWOX, PCED1B, TNFRSF11B, TMEM41B, RHEB, SIDT1, CDV3, ARSG, AREG, ARHGAP35, PKNOX1, MIPOL1, CXXC5, SELENOI, BAZ1B, SNX29, RUFY1, DYRK1A, MALRD1, HEXD, FCF1, ATAD2, SIAH2, GATA3

Gene set: MCF7 RALTITREXED 10UM 24H
